Organism: Homo sapiens
Source: Harmonizome dataset Tahoe Therapeutics Tahoe 100M Perturbation Atlas
Set type: drug perturbation
Association: gene-drug perturbation associations by differential expression of gene following drug perturbation
Measurement: gene expression by RNA-seq

Increased expression (100):
- HSP90AA1 (heat shock protein 90 alpha family class A member 1)
- HSP90AB1 (heat shock protein 90 alpha family class B member 1)
- TENM1 (teneurin transmembrane protein 1)
- PDE10A (phosphodiesterase 10A)
- TOP2A (DNA topoisomerase II alpha)
- CENPF (centromere protein F)
- HNRNPA2B1 (heterogeneous nuclear ribonucleoprotein A2/B1)
- VGF (VGF nerve growth factor inducible)
- HSPD1 (heat shock protein family D (Hsp60) member 1)
- NAMPT (nicotinamide phosphoribosyltransferase)
- SMOC1 (SPARC related modular calcium binding 1)
- PRKDC (protein kinase, DNA-activated, catalytic subunit)
- SINHCAF (SIN3-HDAC complex associated factor)
- SPTBN1 (spectrin beta, non-erythrocytic 1)
- PCSK1 (proprotein convertase subtilisin/kexin type 1)
- SNAP25 (synaptosome associated protein 25)
- MYH9 (myosin heavy chain 9)
- TNKS (tankyrase)
- HNRNPU (heterogeneous nuclear ribonucleoprotein U)
- TPM3 (tropomyosin 3)
- HMGB3 (high mobility group box 3)
- HSPA5 (heat shock protein family A (Hsp70) member 5)
- XPO1 (exportin 1)
- GARS1 (glycyl-tRNA synthetase 1)
- RTN4 (reticulon 4)
- PPME1 (protein phosphatase methylesterase 1)
- PCCA (propionyl-CoA carboxylase subunit alpha)
- SMC1A (structural maintenance of chromosomes 1A)
- MATR3 (matrin 3)
- PCBP2 (poly(rC) binding protein 2)
- CCT5 (chaperonin containing TCP1 subunit 5)
- FTL (ferritin light chain)
- ELL2 (elongation factor for RNA polymerase II 2)
- YBX1 (Y-box binding protein 1)
- BHLHE40 (basic helix-loop-helix family member e40)
- CKAP5 (cytoskeleton associated protein 5)
- TXNRD1 (thioredoxin reductase 1)
- SET (SET nuclear proto-oncogene)
- RSRC2 (arginine and serine rich coiled-coil 2)
- DYNC1H1 (dynein cytoplasmic 1 heavy chain 1)
- GNGT1 (G protein subunit gamma transducin 1)
- NIPSNAP2 (nipsnap homolog 2)
- SLC7A2 (solute carrier family 7 member 2)
- PCM1 (pericentriolar material 1)
- UBR5 (ubiquitin protein ligase E3 component n-recognin 5)
- ZNF292 (zinc finger protein 292)
- MKI67 (marker of proliferation Ki-67)
- PNN (pinin, desmosome associated protein)
- RAD21 (RAD21 cohesin complex component)
- MTMR7 (myotubularin related protein 7)
- SASH1 (SAM and SH3 domain containing 1)
- RAD23B (RAD23 nucleotide excision repair protein B)
- HNRNPR (heterogeneous nuclear ribonucleoprotein R)
- NCKAP1 (NCK associated protein 1)
- ILF3 (interleukin enhancer binding factor 3)
- NARS1 (asparaginyl-tRNA synthetase 1)
- HMGB2 (high mobility group box 2)
- SMAD9 (SMAD family member 9)
- DNAJC5 (DnaJ heat shock protein family (Hsp40) member C5)
- AOPEP (aminopeptidase O (putative))
- HLTF (helicase like transcription factor)
- RBM25 (RNA binding motif protein 25)
- CTNNA1 (catenin alpha 1)
- PSMD1 (proteasome 26S subunit, non-ATPase 1)
- FAT1 (FAT atypical cadherin 1)
- HSPA8 (heat shock protein family A (Hsp70) member 8)
- PSMA7 (proteasome 20S subunit alpha 7)
- NT5C3A (5'-nucleotidase, cytosolic IIIA)
- UBB (ubiquitin B)
- TPX2 (TPX2 microtubule nucleation factor)
- MLLT10 (MLLT10 histone lysine methyltransferase DOT1L cofactor)
- HSPA9 (heat shock protein family A (Hsp70) member 9)
- TOP2B (DNA topoisomerase II beta)
- ARL6IP1 (ARL6 interacting reticulophagy regulator 1)
- H1-0 (H1.0 linker histone)
- ECPAS (Ecm29 proteasome adaptor and scaffold)
- KDM1A (lysine demethylase 1A)
- BUB1 (BUB1 mitotic checkpoint serine/threonine kinase)
- USP3 (ubiquitin specific peptidase 3)
- ECT2 (epithelial cell transforming 2)
- PJA2 (praja ring finger ubiquitin ligase 2)
- BUB1B (BUB1 mitotic checkpoint serine/threonine kinase B)
- PBK (PDZ binding kinase)
- SIN3A (SIN3 transcription regulator family member A)
- HADHA (hydroxyacyl-CoA dehydrogenase trifunctional multienzyme complex subunit alpha)
- PSMD11 (proteasome 26S subunit, non-ATPase 11)
- EP400 (E1A binding protein p400)
- PDIA6 (protein disulfide isomerase family A member 6)
- HNRNPA1 (heterogeneous nuclear ribonucleoprotein A1)
- ANP32B (acidic nuclear phosphoprotein 32 family member B)
- KIF1B (kinesin family member 1B)
- KTN1 (kinectin 1)
- ANP32E (acidic nuclear phosphoprotein 32 family member E)
- RDX (radixin)
- GAS2L3 (growth arrest specific 2 like 3)
- PAICS (phosphoribosylaminoimidazole carboxylase and phosphoribosylaminoimidazolesuccinocarboxamide synthase)
- SUPT16H (SPT16 homolog, facilitates chromatin remodeling subunit)
- PTGES3 (prostaglandin E synthase 3)
- PCLO (piccolo presynaptic cytomatrix protein)
- ZFR (zinc finger RNA binding protein)

Decreased expression (100):
- GPC6 (glypican 6)
- NRG1 (neuregulin 1)
- ADARB2 (adenosine deaminase RNA specific B2 (inactive))
- RORA (RAR related orphan receptor A)
- MCL1 (MCL1 apoptosis regulator, BCL2 family member)
- SNTG1 (syntrophin gamma 1)
- GBE1 (1,4-alpha-glucan branching enzyme 1)
- NDRG1 (N-myc downstream regulated 1)
- NALF1 (NALCN channel auxiliary factor 1)
- ESRRG (estrogen related receptor gamma)
- ACTG1 (actin gamma 1)
- CAMK1D (calcium/calmodulin dependent protein kinase ID)
- KIF26B (kinesin family member 26B)
- MCTP1 (multiple C2 and transmembrane domain containing 1)
- TSHZ2 (teashirt zinc finger homeobox 2)
- CNKSR3 (CNKSR family member 3)
- CACNA1A (calcium voltage-gated channel subunit alpha1 A)
- KCNB2 (potassium voltage-gated channel subfamily B member 2)
- RIMS2 (regulating synaptic membrane exocytosis 2)
- SGIP1 (SH3GL interacting endocytic adaptor 1)
- DOCK5 (dedicator of cytokinesis 5)
- IGFBP5 (insulin like growth factor binding protein 5)
- NKAIN2 (sodium/potassium transporting ATPase interacting 2)
- GPC5 (glypican 5)
- HSP90B1 (heat shock protein 90 beta family member 1)
- ZSWIM6 (zinc finger SWIM-type containing 6)
- EFNA5 (ephrin A5)
- MYCBP2 (MYC binding protein 2)
- PITPNC1 (phosphatidylinositol transfer protein cytoplasmic 1)
- SMYD3 (SET and MYND domain containing 3)
- LSAMP (limbic system associated membrane protein)
- KLHL29 (kelch like family member 29)
- ZBTB20 (zinc finger and BTB domain containing 20)
- HOMER1 (homer scaffold protein 1)
- TPT1 (tumor protein, translationally-controlled 1)
- BACE2 (beta-secretase 2)
- RPL37A (ribosomal protein L37a)
- STXBP5 (syntaxin binding protein 5)
- NCKAP5 (NCK associated protein 5)
- KCNMB3 (potassium calcium-activated channel subfamily M regulatory beta subunit 3)
- RNF213 (ring finger protein 213)
- HM13 (histocompatibility minor 13)
- GRIK1 (glutamate ionotropic receptor kainate type subunit 1)
- CDK13 (cyclin dependent kinase 13)
- PELI2 (pellino E3 ubiquitin protein ligase family member 2)
- MYT1L (myelin transcription factor 1 like)
- PTCHD4 (patched domain containing 4)
- SP100 (SP100 nuclear body protein)
- EYA2 (EYA transcriptional coactivator and phosphatase 2)
- GMDS (GDP-mannose 4,6-dehydratase)
- SDK1 (sidekick cell adhesion molecule 1)
- SCFD1 (sec1 family domain containing 1)
- ST18 (ST18 C2H2C-type zinc finger transcription factor)
- RPS25 (ribosomal protein S25)
- NELL1 (neural EGFL like 1)
- ASIC2 (acid sensing ion channel subunit 2)
- IGF2 (insulin like growth factor 2)
- CADM1 (cell adhesion molecule 1)
- CACNA2D1 (calcium voltage-gated channel auxiliary subunit alpha2delta 1)
- DTNA (dystrobrevin alpha)
- RPL31 (ribosomal protein L31)
- ARIH1 (ariadne RBR E3 ubiquitin protein ligase 1)
- FGF14 (fibroblast growth factor 14)
- RERE (arginine-glutamic acid dipeptide repeats)
- EGR1 (early growth response 1)
- SETX (senataxin)
- EPHA6 (EPH receptor A6)
- COL22A1 (collagen type XXII alpha 1 chain)
- STC1 (stanniocalcin 1)
- ADGRL2 (adhesion G protein-coupled receptor L2)
- NAV1 (neuron navigator 1)
- TBC1D22A (TBC1 domain family member 22A)
- KCNJ6 (potassium inwardly rectifying channel subfamily J member 6)
- CPE (carboxypeptidase E)
- RAB1A (RAB1A, member RAS oncogene family)
- GDAP1 (ganglioside induced differentiation associated protein 1)
- HIVEP2 (HIVEP zinc finger 2)
- KCTD8 (potassium channel tetramerization domain containing 8)
- ASH1L (ASH1 like histone lysine methyltransferase)
- ROBO1 (roundabout guidance receptor 1)
- RABGEF1 (RAB guanine nucleotide exchange factor 1)
- ERRFI1 (ERBB receptor feedback inhibitor 1)
- KCND2 (potassium voltage-gated channel subfamily D member 2)
- AGO3 (argonaute RISC catalytic component 3)
- NF1 (neurofibromin 1)
- EXT1 (exostosin glycosyltransferase 1)
- RPL38 (ribosomal protein L38)
- P4HB (prolyl 4-hydroxylase subunit beta)
- IQSEC1 (IQ motif and Sec7 domain ArfGEF 1)
- RPL30 (ribosomal protein L30)
- AGO2 (argonaute RISC catalytic component 2)
- SIPA1L3 (signal induced proliferation associated 1 like 3)
- ZSWIM5 (zinc finger SWIM-type containing 5)
- MDGA2 (MAM domain containing glycosylphosphatidylinositol anchor 2)
- NAV2 (neuron navigator 2)
- GSE1 (Gse1 coiled-coil protein)
- GPATCH8 (G-patch domain containing 8)
- ADGRL3 (adhesion G protein-coupled receptor L3)
- RPLP1 (ribosomal protein lateral stalk subunit P1)
- ZFHX3 (zinc finger homeobox 3)

Gene set: Ixazomib citrate_SHP-77
Ixazomib citrate perturbation in SHP-77 cell line (Tahoe Therapeutics)
